Organism: Homo sapiens
Source: CM4AI KOLF21J CRISPRi Gene Perturbation Atlas, Harmonizome

Up-regulated genes (278):
AANAT, ACKR2, ACP7, ACTB, ACTL8, ACTR3C, ADAM33, ADH1A, ADSL, AJM1, ALDH1L1, ALDH3A1, AMDHD2, ANKK1, ANKRD7, AQP9, ARHGAP22, ARHGEF10L, ART1, ASAH2, ASCL1, ATOH8, AURKA, AXDND1, B3GNT3,
BBC3, BHLHA15, BIN2, BMP8B, BTNL8, C13orf46, C17orf114, C1orf53, C2CD4D, C2orf80, C3orf80, C8orf33, C9orf152, CABP4, CAPN9, CATIP, CBX4, CCDC183, CD164L2, CD34, CD52, CEBPE, CFAP74, CHRM4, CISD2,
CLCN1, CLEC4G, CLNK, CMPK2, CNGA4, COMMD8, CRHR1, CSNK2A2IP, CXCR6, DAW1, DGAT2L6, DKC1, DMBX1, DNAH2, DNAJA1, DNMT3L, DOC2A, DONSON, DRC2, DRC3, DRICH1, EBF2, ELAPOR2, ENDOU, EOMES,
EPHA10, ETV2, F2, FADS6, FAM237B, FBXO10, FNDC9, FOXP3, FRG2C, FRMD8, FZD9, GABRA6, GCM1, GDAP1L1, GGT5, GH1, GJB5, GLRB, GLYCTK, GM2A, GPR34, GPRASP1, GRAMD1C, GRIN2C, GUCY2D,
H1-6, H2BC12L, H3C7, HAPLN2, HMOX2, HOGA1, HSD3B7, IFIT1, IGIP, IL5RA, ILDR2, IQCN, IRF3, IRF9, ITGAL, ITPA, JAG2, JPH4, KCNH4, LILRB5, LIMK2, LINC02798, LOC124906010, LPA, LRIG2,
LRRC32, LURAP1L, LY96, MANSC4, MAP3K19, MAS1, MBD3L3, MBLAC1, MEIS1, MFSD8, MIP, MMP28, MOGAT3, MTDH, MUC1, MYBPHL, MYL7, MYOCOS, MYOM2, MZB1, NKAPD1, NLRP14, NMBR, NOSIP, NOTO,
NPIPA7, NPIPB15, NTRK1, NUP85, NUTM2G, OPLAH, OR1B1, OR2A1, OR2A7, OR5AS1, OSCAR, OVOL1, PARP3, PAX6, PCDH19, PCDHB10, PCDHGB2, PDE4D, PDK4, PFN4, PGR, PIGU, PIN4, PIRT, PKP2,
PLAC9, PLCH2, POSTN, POU3F2, PPP1R1C, PRDM6, PRKCI, PRKRA, PROM2, PRR35, PRSS33, PSMB1, PSTPIP1, PTGDR, PXDC1, RAB7B, RAP2A, RBM24, RBM44, REEP1, REN, RHCG, RIPPLY3, RNF121, RNF224,
RNF39, ROPN1B, RORC, RPL13A, RPS15, RS1, S100A12, S100A5, SAMD10, SCGN, SCIN, SCN7A, SERTAD4, SH2D6, SHOX2, SIGLEC15, SIX1, SKA1, SLC11A1, SLC16A6, SLC26A7, SLC26A9, SLC4A9, SLC6A18, SLC9C2,
SMIM45, SNRPD2, SPMIP10, SSC5D, ST18, STK11IP, TAF7L, TBC1D3L, TDRD5, TEAD1, TEKT2, TEX48, TFEB, THSD1, TIMD4, TMEM151A, TMEM204, TMEM209, TMEM272, TMEM74B, TMEM8B, TMIGD3, TMPPE, TMPRSS4, TNFRSF11B,
TNFSF10, TNFSF9, TNNI1, TNR, TREML2, TTLL10, TUBA3E, TUT1, UCP3, UFSP1, UGDH, UGGT1, UGT2A1, USP2, VSX2, VXN, WBP11, ZC3H6, ZDHHC13, ZFP57, ZIC1, ZNF221, ZNF285, ZNF3, ZNF607,
ZNF726, ZNF730, ZNF843

Silenced gene: PLA2G4C
